# CPC001 HA1E 24H-austricine hydrate-10.0

Organism: Homo sapiens
Source: Enrichr library LINCS L1000 Chem Pert
Set type: genes differentially expressed after treatment with a drug or compound
Resource: https://clue.io/

Up-regulated or higher (37):
- ABCC6 (ATP binding cassette subfamily C member 6)
- ACD (ACD shelterin complex subunit and telomerase recruitment factor)
- ADAP1 (ArfGAP with dual PH domains 1)
- ASPN (asporin)
- CAST (calpastatin)
- CCKBR (cholecystokinin B receptor)
- CD320 (CD320 molecule)
- CEP76 (centrosomal protein 76)
- CYP2E1 (cytochrome P450 family 2 subfamily E member 1)
- EPHX2 (epoxide hydrolase 2)
- FRS2 (fibroblast growth factor receptor substrate 2)
- GABBR2 (gamma-aminobutyric acid type B receptor subunit 2)
- GBE1 (1,4-alpha-glucan branching enzyme 1)
- H2BC8 (H2B clustered histone 8)
- HDGFL3 (HDGF like 3)
- IER3 (immediate early response 3)
- IREB2 (iron responsive element binding protein 2)
- ITGB1BP1 (integrin subunit beta 1 binding protein 1)
- KBTBD11 (kelch repeat and BTB domain containing 11)
- KDM5B (lysine demethylase 5B)
- LAP3 (leucine aminopeptidase 3)
- LIMCH1 (LIM and calponin homology domains 1)
- LMF1 (lipase maturation factor 1)
- MAB21L1 (mab-21 like 1)
- MACF1 (microtubule actin crosslinking factor 1)
- MAU2 (MAU2 sister chromatid cohesion factor)
- NR4A2 (nuclear receptor subfamily 4 group A member 2)
- OSBPL7 (oxysterol binding protein like 7)
- POU3F2 (POU class 3 homeobox 2)
- PPP3R1 (protein phosphatase 3 regulatory subunit B, alpha)
- PTMA (prothymosin alpha)
- PTPN21 (protein tyrosine phosphatase non-receptor type 21)
- RBKS (ribokinase)
- SNX11 (sorting nexin 11)
- TAF9B (TATA-box binding protein associated factor 9b)
- TRIM23 (tripartite motif containing 23)
- YME1L1 (YME1 like 1 ATPase)

Down-regulated or lower (61):
ABCA5, ABCC6, ABCC8, ACO2, ACRV1, ACSBG1, ADA, AKR1C1, ANXA11, AP1S1, AP1S2, APOA1, APRT, ATXN1, B4GALT7, BCKDK, BEX4, BICD1, BMP7, CASP1, CBFA2T2, CHD7, CIB2, CLDN7, COL8A1,
DHRS2, DKK3, DLEC1, DNAL4, DNASE2, DPYD, DSCR4, DUSP1, EIF5B, ELSPBP1, FAM53B, FGFR2, GNG11, HHEX, HMOX1, HSBP1, ING1, KDR, NTRK2, PPIG, PRB1, PSMC6, PTGS1, PTK2B, PTPRJ,
PVR, PVRIG, RADX, RASGRF1, RETREG2, REX1BD, RRN3, SIRT5, ZBTB35, ZNF232, ZNF862
